Organism: Homo sapiens
Source: Harmonizome dataset LINCS L1000 CMAP CRISPR Knockout Consensus Signatures
Set type: gene perturbation
Association: gene-gene associations by differential expression of gene A following perturbation of gene B
Measurement: gene expression by L1000 assay

Increased expression (249):
SSBP2, DLK1, PROM1, KRT19, PEG3, AMIGO2, PCP4, GABRP, TXLNA, AKAP12, IFI6, ALDH1A1, G0S2, TPD52L1, FHL1, BMP4, PTGER4, SCN3A, MMP7, ARID4A, AZGP1, HHEX, ZNF652, CDC42EP3, ENC1,
TLE4, LTF, FABP4, TSPYL5, LY75, ARMCX1, HIRA, LYZ, NPIPB3, PLN, LYN, PTK2B, NRCAM, DNAJA3, NT5E, ICAM2, MEIS2, RAD23B, MGP, DEPTOR, SFRP4, CKS2, COG7, PHLDA1, ABAT,
RGS4, SMURF2, MYB, TYMS, SCG5, NIBAN1, GOLGA8A, XYLT1, WT1, ZBTB20, TPSAB1, MDK, NID2, KLF2, EIF5A, GATA6, SAXO6, CD200, PTGIS, PHACTR2, GLIPR1, CSRP3, HS2ST1, NCAM1, SERPINA1,
ZNF721, ATP8B1, DKK1, PLCB1, FCER1A, QPCT, VCAN, CCND2, EYA1, RXYLT1, PLIN2, APOBEC3G, HERC6, PDIA3, TIMP1, GALC, SLC7A7, HS3ST1, PRKACB, OGN, ITGA8, LGALS1, GUCY2C, TFPI2, COL14A1,
LMOD1, VTCN1, GNG11, ITGA4, ESR1, IL13RA2, LPAR6, UCHL1, SNAI2, IFI27, SPOCK1, ALCAM, ANXA1, ID4, GUSBP3, ZFPM2, CST3, CPA3, BEX4, IQGAP2, ROBO1, FKBP1B, RASA4, ISYNA1, CD48,
HGF, IFI44, PTPRN2, MYBL1, RHOBTB1, RECK, CYBB, HEPH, F5, DKK3, CD69, LEF1, SRGN, LXN, IER5, RHOBTB3, H2BC5, AKR1C3, KLF10, FCN1, CXCL12, ZNF423, CHRDL1, SLC24A3, HBB,
PAN2, AEBP1, TNFAIP8, TESC, DHRS2, NOTCH2NLA, FRZB, RNF19B, IRAK3, SRPX, AKAP8, ZNF160, IRF7, SYT1, TSPOAP1, F3, SRC, GOLGA8H, LHFPL2, LGALS2, SERPINE2, SCAF4, EFHD2, PRKCB, SOX9,
MN1, FLNA, RSRP1, DCN, KRT23, TGFA, MAGED1, ADH1B, PBX1, PLPP3, CD52, CD38, CSAD, SORBS2, NTRK2, MBOAT2, BAD, PRG2, MPO, GRK5, GCNT3, PDGFRA, SOCS1, CHI3L1, MX1,
KCNAB1, PDE8B, DLST, ANKRA2, IFI44L, SLC25A24, CNN1, EIF2AK3, IFIH1, ADAMTS3, SCGB1D2, CFD, LMNB1, MTMR11, DIXDC1, RFK, ZNF224, LDLRAD4, TSPAN5, OAT, ZNF91, COL2A1, NOTCH2, PIK3R1, FEZ1,
STK38, SPRY2, GPX2, REV3L, ROPN1B, ITM2A, APOC1, ARMCX3, CYTL1, OLFM4, TNIK, ZNF264, HERC5, DGKZ, ZNF329, PEG10, MFAP5, HSPG2, RIPOR2, PLOD2, CXCR4, TMX4, BCL2A1, CASP8

Decreased expression (249):
XPO7, AQP3, S100A7, COPS7A, NUDT9, KRT17, S100A2, NVL, PI3, ZNF395, SPINK5, HSP90AA1, DEFB1, KRT1, CXCL14, L1CAM, DSP, CHN1, BPHL, SPRR1B, CDH1, WNK1, IMPA2, CNPY3, CXADR,
DAXX, LYPD3, TRIM29, LRIG1, PDLIM1, DSG1, LIMCH1, GNAS, SFN, PLAT, TCTA, KRT6A, LORICRIN, RGCC, SPRR2B, SCD, RBPJ, PSAT1, ODC1, ERBB3, PRDX2, STC1, ARHGEF10, SHROOM2, MYBL2,
TUBB2A, MTARC1, SIK1, DHCR24, PCK1, EIF1AY, CSRP2, NDRG1, RETREG1, GLO1, SCNN1A, SPRR1A, CLTB, PECR, WDR26, CDA, KRT2, PODXL, KRT10, KDM5D, STAT3, ETFB, SCEL, SUMO3, KRT5,
TMEM45A, ASS1, SELENOP, PPP2R2A, GPRC5A, FABP1, CAPG, CARMIL1, ENO2, MAL, GPNMB, FBXO28, XBP1, KRT14, SEMA5A, SASH1, FAM13A, ECI2, GPC1, S100A9, ADIPOR2, ENSA, DDX11, TUBB3, PEX19,
SERPINB4, TPI1, SPRED2, OLFM1, KLF6, FASN, MAFB, CIT, SLC2A1, BAG1, SFTPD, CD99, HILPDA, KRT6B, TIMM22, TMEM176B, EXOC5, CALML3, NME1, YBX3, AHNAK2, SLPI, SRM, SNX13, ACAT1,
LRRFIP1, SERPINB6, HSPB1, CTSV, UQCRC1, PLLP, ENPP2, DEGS1, ITGB2, DLX2, RDX, TAPBP, TUBB4B, MCM5, CDCA3, MET, TNS3, HAL, TUBB2B, PPP2R1B, CYB5A, RCAN1, OXA1L, ARG1, PCCB,
SERPINB8, CP, SERPINB3, RRAGA, DOCK1, DST, CNIH4, SLURP1, ZBED1, CD81, IMPDH2, ENO1, ADAMTS1, SELENBP1, SPARCL1, CLTC, ABCC4, SPRR3, UGT2B4, PPL, SLC1A1, SF3B3, MGLL, SF3B1, ST6GALNAC4,
KLRK1, PKM, RHCG, OBSL1, COL7A1, H2AZ2, EMP2, CRCT1, CNBP, HOMER2, AVPI1, PMEPA1, TMCC2, CD9, OGDHL, NAXD, AKR1C2, ARID5B, KRT16, KIF1B, IVL, SATB2, GNMT, C3, XRCC5,
SLC17A4, RBM5, FRS2, KCNJ15, NELFE, CDSN, GLUD2, PTGES, CRISPLD2, BCAT2, CEL, SHTN1, PEX5, SDC2, BCAT1, TPX2, PLK1, ZIC1, PTTG1IP, C4BPA, FGFR3, PITRM1, FLOT1, GATD3, LAMP3,
S100A10, SEPTIN10, BPGM, FZD5, CLIC3, YIF1A, HSP90AB1, CD8A, CRK, QDPR, ELP3, NOTCH3, SLCO4A1, EEF1A2, CENPE, PCID2, PRDX1, RNASEH2A, CTNNA1, CLCA4, ATP6V1B2, PDZD2, ST3GAL1, GGA1

Set: PLCG1
phospholipase C, gamma 1. The protein encoded by this gene catalyzes the formation of inositol 1,4,5-trisphosphate and diacylglycerol from phosphatidylinositol 4,5-bisphosphate. This reaction uses calcium as a cofactor and plays an important role in the intracellular transduction of receptor-mediated tyrosine kinase activators. For example, when activated by SRC, the encoded protein causes the Ras guanine nucleotide exchange factor RasGRP1 to translocate to the Golgi, where it activates Ras. Also, this protein has been shown to be a major substrate for heparin-binding growth factor 1 (acidic fibroblast growth factor)-activated tyrosine kinase. Two transcript variants encoding different isoforms have been found for this gene. [provided by RefSeq, Jul 2008] (NCBI Entrez Gene Database, 5335)
Link: https://ncbi.nlm.nih.gov/gene/5335
